Trametinib (DMSO_HepG2/C3A
Homo sapiens, Harmonizome dataset Tahoe Therapeutics Tahoe 100M Perturbation Atlas

Trametinib (DMSO perturbation in HepG2/C3A cell line (Tahoe Therapeutics)

Set type: drug perturbation
Association: gene-drug perturbation associations by differential expression of gene following drug perturbation
Measurement: gene expression by RNA-seq

Increased expression (100):
- LRMDA (leucine rich melanocyte differentiation associated)
- C3 (complement C3)
- APOB (apolipoprotein B)
- CFB (complement factor B)
- TF (transferrin)
- DSPP (dentin sialophosphoprotein)
- SCD (stearoyl-CoA desaturase)
- ROBO1 (roundabout guidance receptor 1)
- SOD2 (superoxide dismutase 2)
- FABP1 (fatty acid binding protein 1)
- SERPINE1 (serpin family E member 1)
- DDIT4 (DNA damage inducible transcript 4)
- FGA (fibrinogen alpha chain)
- DTNA (dystrobrevin alpha)
- FGB (fibrinogen beta chain)
- ORM1 (orosomucoid 1)
- GBE1 (1,4-alpha-glucan branching enzyme 1)
- FGG (fibrinogen gamma chain)
- PHYHIPL (phytanoyl-CoA 2-hydroxylase interacting protein like)
- ZNF292 (zinc finger protein 292)
- LRRTM4 (leucine rich repeat transmembrane neuronal 4)
- FNDC3B (fibronectin type III domain containing 3B)
- ABCA5 (ATP binding cassette subfamily A member 5)
- PRELID2 (PRELI domain containing 2)
- AFDN (afadin, adherens junction formation factor)
- SERPINA3 (serpin family A member 3)
- TNFAIP3 (TNF alpha induced protein 3)
- RALGAPA2 (Ral GTPase activating protein catalytic subunit alpha 2)
- GPC3 (glypican 3)
- ID2 (inhibitor of DNA binding 2)
- PTP4A1 (protein tyrosine phosphatase 4A1)
- ECE1 (endothelin converting enzyme 1)
- SLC41A2 (solute carrier family 41 member 2)
- DHRS2 (dehydrogenase/reductase 2)
- ENO1 (enolase 1)
- FHIT (fragile histidine triad diadenosine triphosphatase)
- RBPJ (recombination signal binding protein for immunoglobulin kappa J region)
- EFNA1 (ephrin A1)
- NFATC2 (nuclear factor of activated T cells 2)
- MAP4K4 (mitogen-activated protein kinase kinase kinase kinase 4)
- PLOD2 (procollagen-lysine,2-oxoglutarate 5-dioxygenase 2)
- SOS1 (SOS Ras/Rac guanine nucleotide exchange factor 1)
- A1CF (APOBEC1 complementation factor)
- IMMP2L (inner mitochondrial membrane peptidase subunit 2)
- MYH9 (myosin heavy chain 9)
- RNF213 (ring finger protein 213)
- MED13L (mediator complex subunit 13L)
- RAD51B (RAD51 paralog B)
- VEGFA (vascular endothelial growth factor A)
- APOA1 (apolipoprotein A1)
- PTPRM (protein tyrosine phosphatase receptor type M)
- MBNL3 (muscleblind like splicing regulator 3)
- EEF2 (eukaryotic translation elongation factor 2)
- ITPR2 (inositol 1,4,5-trisphosphate receptor type 2)
- NDRG1 (N-myc downstream regulated 1)
- BNIP3 (BCL2 interacting protein 3)
- FHIP1A (FHF complex subunit HOOK interacting protein 1A)
- MYO1B (myosin IB)
- HIVEP2 (HIVEP zinc finger 2)
- GRK3 (G protein-coupled receptor kinase 3)
- PUM2 (pumilio RNA binding family member 2)
- EEF1A1 (eukaryotic translation elongation factor 1 alpha 1)
- KMT2C (lysine methyltransferase 2C)
- PABPC1 (poly(A) binding protein cytoplasmic 1)
- ATRN (attractin)
- KMT2E (lysine methyltransferase 2E (inactive))
- CAMTA1 (calmodulin binding transcription activator 1)
- PLA2G2A (phospholipase A2 group IIA)
- BHLHE40 (basic helix-loop-helix family member e40)
- HELZ (helicase with zinc finger)
- PCBP2 (poly(rC) binding protein 2)
- GOLGA4 (golgin A4)
- DSCAM (DS cell adhesion molecule)
- PHF3 (PHD finger protein 3)
- HSP90AB1 (heat shock protein 90 alpha family class B member 1)
- LDLRAD4 (low density lipoprotein receptor class A domain containing 4)
- KDM6A (lysine demethylase 6A)
- P4HA1 (prolyl 4-hydroxylase subunit alpha 1)
- PTK2 (protein tyrosine kinase 2)
- QKI (QKI, KH domain containing RNA binding)
- SMYD3 (SET and MYND domain containing 3)
- DYRK1A (dual specificity tyrosine phosphorylation regulated kinase 1A)
- RBM33 (RNA binding motif protein 33)
- MAP3K2 (mitogen-activated protein kinase kinase kinase 2)
- LMCD1 (LIM and cysteine rich domains 1)
- PTPRK (protein tyrosine phosphatase receptor type K)
- MSI2 (musashi RNA binding protein 2)
- GABBR1 (gamma-aminobutyric acid type B receptor subunit 1)
- CHKA (choline kinase alpha)
- ERO1A (endoplasmic reticulum oxidoreductase 1 alpha)
- BIRC3 (baculoviral IAP repeat containing 3)
- OPTN (optineurin)
- MLLT10 (MLLT10 histone lysine methyltransferase DOT1L cofactor)
- PAPOLA (poly(A) polymerase alpha)
- A2M (alpha-2-macroglobulin)
- BABAM2 (BRISC and BRCA1 A complex member 2)
- DENND1A (DENN domain containing 1A)
- ANKRD12 (ankyrin repeat domain 12)
- HNRNPA1 (heterogeneous nuclear ribonucleoprotein A1)
- FBXO42 (F-box protein 42)

Decreased expression (100):
- IGF2 (insulin like growth factor 2)
- AKAP12 (A-kinase anchoring protein 12)
- SLC38A2 (solute carrier family 38 member 2)
- ITGA2 (integrin subunit alpha 2)
- EHBP1 (EH domain binding protein 1)
- MAML2 (mastermind like transcriptional coactivator 2)
- ERRFI1 (ERBB receptor feedback inhibitor 1)
- DCBLD2 (discoidin, CUB and LCCL domain containing 2)
- FRMD5 (FERM domain containing 5)
- MT2A (metallothionein 2A)
- PLCB1 (phospholipase C beta 1)
- GMDS (GDP-mannose 4,6-dehydratase)
- TIMP1 (TIMP metallopeptidase inhibitor 1)
- TM4SF1 (transmembrane 4 L six family member 1)
- EML4 (EMAP like 4)
- MAGI2 (membrane associated guanylate kinase, WW and PDZ domain containing 2)
- ASPH (aspartate beta-hydroxylase)
- PRAG1 (PEAK1 related, kinase-activating pseudokinase 1)
- APOA2 (apolipoprotein A2)
- HMGA1 (high mobility group AT-hook 1)
- NKD1 (NKD inhibitor of Wnt signaling pathway 1)
- NPAS2 (neuronal PAS domain protein 2)
- VCL (vinculin)
- EGR1 (early growth response 1)
- SPATS2L (spermatogenesis associated serine rich 2 like)
- RASGRF2 (Ras protein specific guanine nucleotide releasing factor 2)
- VPS54 (VPS54 subunit of GARP complex)
- ITGB1 (integrin subunit beta 1)
- UBASH3B (ubiquitin associated and SH3 domain containing B)
- RERE (arginine-glutamic acid dipeptide repeats)
- FMNL2 (formin like 2)
- ITGA1 (integrin subunit alpha 1)
- SLC38A1 (solute carrier family 38 member 1)
- OSBPL10 (oxysterol binding protein like 10)
- ITGAV (integrin subunit alpha V)
- TMSB10 (thymosin beta 10)
- ASAP2 (ArfGAP with SH3 domain, ankyrin repeat and PH domain 2)
- GK (glycerol kinase)
- CCL20 (C-C motif chemokine ligand 20)
- NHSL1 (NHS like 1)
- TFPI (tissue factor pathway inhibitor)
- ITGB5 (integrin subunit beta 5)
- NPR2 (natriuretic peptide receptor 2)
- RPS24 (ribosomal protein S24)
- SRGAP1 (SLIT-ROBO Rho GTPase activating protein 1)
- TMEM123 (transmembrane protein 123)
- ELL2 (elongation factor for RNA polymerase II 2)
- FOXP1 (forkhead box P1)
- ABTB3 (ankyrin repeat and BTB domain containing 3)
- TRIM26 (tripartite motif containing 26)
- BCL2L1 (BCL2 like 1)
- FARP1 (FERM, ARH/RhoGEF and pleckstrin domain protein 1)
- FAT1 (FAT atypical cadherin 1)
- RAI14 (retinoic acid induced 14)
- PITPNC1 (phosphatidylinositol transfer protein cytoplasmic 1)
- PDGFB (platelet derived growth factor subunit B)
- TBC1D8 (TBC1 domain family member 8)
- FAM135A (family with sequence similarity 135 member A)
- RAPGEF5 (Rap guanine nucleotide exchange factor 5)
- ATP1A4 (ATPase Na+/K+ transporting subunit alpha 4)
- GRB10 (growth factor receptor bound protein 10)
- MBNL2 (muscleblind like splicing regulator 2)
- EPAS1 (endothelial PAS domain protein 1)
- STAU1 (staufen double-stranded RNA binding protein 1)
- HMGA2 (high mobility group AT-hook 2)
- DUSP6 (dual specificity phosphatase 6)
- ARHGAP5 (Rho GTPase activating protein 5)
- PRKCA (protein kinase C alpha)
- STK17A (serine/threonine kinase 17a)
- FAM107B (family with sequence similarity 107 member B)
- PERP (p53 apoptosis effector related to PMP22)
- IER3 (immediate early response 3)
- RUNX1 (RUNX family transcription factor 1)
- GNB1 (G protein subunit beta 1)
- ZFHX3 (zinc finger homeobox 3)
- DLC1 (DLC1 Rho GTPase activating protein)
- FERMT1 (FERM domain containing kindlin 1)
- DNAH17 (dynein axonemal heavy chain 17)
- TRIO (trio Rho guanine nucleotide exchange factor)
- SVIL (supervillin)
- CNKSR3 (CNKSR family member 3)
- ATP10A (ATPase phospholipid transporting 10A (putative))
- GCC2 (GRIP and coiled-coil domain containing 2)
- MCL1 (MCL1 apoptosis regulator, BCL2 family member)
- ZMYND8 (zinc finger MYND-type containing 8)
- SPRED2 (sprouty related EVH1 domain containing 2)
- MALT1 (MALT1 paracaspase)
- CSGALNACT1 (chondroitin sulfate N-acetylgalactosaminyltransferase 1)
- ROCK2 (Rho associated coiled-coil containing protein kinase 2)
- CRIM1 (cysteine rich transmembrane BMP regulator 1)
- LIMS1 (LIM zinc finger domain containing 1)
- ARPC2 (actin related protein 2/3 complex subunit 2)
- ARHGAP18 (Rho GTPase activating protein 18)
- DENND4A (DENN domain containing 4A)
- SCN9A (sodium voltage-gated channel alpha subunit 9)
- KRT23 (keratin 23)
- ARHGEF18 (Rho/Rac guanine nucleotide exchange factor 18)
- PTPRN2 (protein tyrosine phosphatase receptor type N2)
- AGO2 (argonaute RISC catalytic component 2)
- PATJ (PATJ crumbs cell polarity complex component)
